Organism: Homo sapiens
Source: Enrichr library Sciplex Drug Perturbation Signatures 2025
Set type: genes differentially expressed after treatment with a drug or compound
Resource: https://jaspar.elixir.no/

Up-regulated or higher (499):
ALKBH1, MRPL13, NADK, YWHAQ, TMEM267, LDLRAD3, MTMR14, GALK2, CDC25A, FANCI, RABGAP1L, COX8A, FOXO3, RPS21, GYPE, MAP1B, INTS6, ZMYND8, DDIT3, CNST, TRIM56, CRLF3, FAR1, RC3H2, ABCE1,
PAICS, GATA3, DMWD, MBTD1, DARS1, KDM3B, FANCA, RABEP2, TBC1D8, GOLGB1, AKAP12, USP34, RPS18, NUP62, COQ5, FRRS1, DNAJB1, ANKLE2, MTBP, RO60, FBXL12, NDUFS5, CLTCL1, UBAP2, CATSPERB,
AHI1, MKLN1, TEX2, RAB11FIP1, WWC2, RPL23, SNRPA, EGF, TXNDC11, ABO, USP9X, ATP2B1, ZCCHC7, HIP1, NSD3, ABHD2, RPS3, SKP1, USP53, ACTR3, ESYT2, LSM12, SSR2, ELL2, KCNH5,
KANSL1, OXSR1, GLRX3, TRIM28, RCL1, RPLP2, SMIM44, RHD, TRPM7, RPS2, PIGN, BSG, SQLE, WDHD1, SASH1, HSP90B1, PPP1R12B, RPL15, TTF1, WIPF2, TTC28, CHFR, DROSHA, SAMD4A, ZNF765,
AP2B1, PRDX5, NUCKS1, NRCAM, STRIP2, VCL, TDG, PTGES2, DECR1, UBN1, PTGER3, PCMT1, LRBA, ATP6V0D1, PTPN1, NLK, BFAR, RPS17, DYNC2I1, LETM1, URB1, MYLK3, GRID1, VMP1, HMGA1,
POLK, PPP3CB, CDH12, ISG20L2, PARD3, MAN1A1, TM9SF3, DST, KCP, PPM1E, RPS11, BCAS3, MAML2, RPL8, HBG1, CTSB, UNC13D, RB1CC1, ANGPT1, ASH2L, CAPRIN1, RPS6KA3, PDLIM5, VPS13B, AGAP1,
KRT8, ACIN1, RNFT2, HSPD1, ARID2, HNRNPA3, WAPL, SMURF2, TRIM37, RBM39, HECTD4, MACO1, ACER3, MPHOSPH9, ANAPC5, PPM1F, AK1, TOR1AIP2, HIVEP1, LNPEP, RUVBL2, WNT5B, PRELID2, RAB8B, RPS19,
MFGE8, ZNF292, SACK1D, ZBTB43, SLC35E3, BCOR, IL27RA, SLC38A1, SCG3, TMEM41A, ASAP1, CREBBP, CBL, VIM, ARID3A, LRRC59, TAF12, XPO1, DENND4A, MCM7, GALNT1, FGF13, BMPR2, HSP90AB1, BRD10,
NEDD4L, RPL32, MYCBP2, CMC2, PARP1, BRINP3, H4C8, NUMB, CPQ, SPTB, ELF4, STX12, RAD51B, NAA25, ZSWIM8, JPT1, RPL4, CLASP1, NSMCE1, CELF1, DENND1B, PRR11, IMPDH1, TSC22D2, METTL15,
HMMR, FOXK2, TMEM41B, ARL5A, MGST3, RPS6KC1, VPS72, LIMD1, PITHD1, ACVR1, ARHGAP6, MYH10, CAVIN1, APPBP2, KAZN, LAMTOR1, RPS14, ANAPC10, ATG2A, CHCHD2, IGF1R, MEF2A, CRADD, STK40, IST1,
ANXA7, NPEPPS, SINHCAF, EXOC6, RPS12, GLE1, MACF1, LRRC58, FBXO11, RPS28, PRRC2B, REST, TBL1X, SLC3A2, CAB39, HS2ST1, ZNF148, EIF3L, AFF4, ANK1, YWHAE, RRP36, HIC2, SLC16A9, MAP4K3,
ANKRD28, LRRFIP2, RPL6, SET, NFAT5, PABPC1, FBXW2, CRPPA, PSMB1, NDUFV1, EEF2K, AMBRA1, ERN1, RPL13A, SPPL2A, ZNF609, NUP214, HERC4, MAPK6, RPS9, LNPK, STX5, BLTP2, RPS4X, AP1S2,
CASP9, CUL4A, FNBP4, ABHD5, BZW2, LCOR, MARCHF7, UBC, HACD2, HSPB1, NEBL, DMD, BAHD1, MRTFB, RPL18, EZH2, PRICKLE1, XKR3, MAPK1, BST2, SEMA3C, DDB1, BTBD7, HECTD1, ARHGAP18,
ATIC, HBG2, GPC6, JADE1, DCAF7, MED13L, WASHC5, SPAG9, RPL7, LMBR1, CSDE1, SMAP2, SYNCRIP, VEPH1, PRSS2, GFRA1, QTMAN, EIF1, BRIP1, PDIA6, TRIM44, TMEM135, GPC5, SOD2, SLC31A1,
NCAPG2, KMT2E, TMEM156, HNRNPF, COX6B1, TAGLN2, FTO, GMPR, BMP2K, CD63, TAF1, SH3BGRL, GAPDH, ETFA, RHOBTB3, EPB41L2, PPIL2, TAC4, SNRPD2, LOC112694756, DSTN, SLC7A1, NDUFB9, SEC31A, RPL14,
SEPTIN6, GALNT2, NRF1, USP21, XPO6, RSPH3, HAUS2, RBPJ, CPEB4, ERC2, MRTFA, DSPP, NSD2, AQR, ARID1A, RALGAPB, PRKDC, SRGN, USP32, KRT10, MAN2A1, PLEC, SEPTIN9, ERO1B, HBA1,
PDS5A, BCL2L13, ZFPM2, NCAM2, MKRN1, SLC39A7, ATXN7, AP2S1, TCF20, MTCH2, RAB35, YDJC, TANC2, NRIP1, SEM1, INTS6L, ADNP, LMAN1, DENND5B, VOPP1, PABIR2, DNAH14, LPIN2, PARN, CELSR2,
CARS1, MON2, TOX4, TNFRSF10B, KIF2A, UBB, CFAP70, TMEM59, ZER1, PDPR, WDR73, MCTS1, RUNX1, AAGAB, FCHSD2, NOP56, TPR, SLC16A1, TAOK3, N4BP2L2, NUDCD3, ATF6, CCNT1, GTF2H3, SPTLC2,
NT5C2, STK24, FBXL20, GALNT5, EEF2, CTTN, RPRD2, PKP4, GALNT15, ZNF611, SMIM8, LMLN, BRWD1, LRIF1, TMEM44, BACH2, LDHD, CTNNAL1, RILPL1, NUP153, CCNY, R3HDM2, SECISBP2, TRMU, SQSTM1,
DGKE, EXOC4, MTPN, CYSTM1, PPP1R16B, TANGO6, KPNA4, SMG1, DMXL1, KDELR2, UBE2D3, PIGM, NEMF, ELK4, KARS1, SORCS1, STRBP, ADAMTSL4, KANSL2, CELF2, PARD3B, CYP20A1, TASOR2, ADGRV1

Down-regulated or lower (499):
AAK1, ABCA7, ABCB8, ABCC1, ABL1, ABL2, ACAD10, ACAP2, ACBD6, ACSS2, ADAM10, ADAMTS14, ADAMTS3, ADGRB3, ADGRE5, ADIPOR2, AGL, AGO1, AGPAT3, AKIRIN1, ALMS1, ANAPC16, ANO10, ARB2A, ARFGEF1,
ARHGAP11B, ARHGAP21, ARID1B, ARIH2, ARL15, ASCC3, ASH1L, ASPH, ASPM, ASXL2, ATAD2B, ATG5, ATM, ATP1A4, ATP2A3, BCCIP, BCL2L1, BIRC6, BRAF, CALR, CAMKMT, CAP1, CAPZB, CARD11, CBFA2T2,
CBX3, CCDC137, CCDC138, CCDC18, CCT4, CD2AP, CDC123, CDC42BPA, CDCP1, CDK13, CDKAL1, CDYL, CENPP, CEP170, CEP70, CEP85L, CERT1, CHCHD3, CHD4, CHD8, CHST11, CLTA, CMC4, CNKSR3, CNOT2,
CNOT6, CNTNAP2, COASY, COG4, COG5, COPS3, CPED1, CPSF3, CSNK2A2, CSTPP1, CTBP2, CUL3, DEPDC1B, DGKH, DHDDS, DIAPH3, DIP2B, DIS3L, DMAC2L, DMXL2, DNAJC6, DNASE1, DNM2, DNMT1, DOCK2,
DRC8, DUT, DYNC1H1, E2F3, EDARADD, EEF1D, EHBP1, EIF2AK2, EIF2B3, EIF4EBP2, EIF4G3, EIF5B, ENO1, ENOSF1, ENOX2, EPB41, EPS15, ERBIN, ERI3, ESYT1, ETF1, ETV6, EVI5, EXO1, FADS2,
FAF1, FAF2, FAM13B, FAM171A1, FBXO17, FBXO22, FBXO42, FBXW11, FDFT1, FDPS, FER, FGD6, FHIT, FKBP5, FLNB, FNDC3B, FOCAD, FOXK1, FOXP1, FRS2, FTH1, FUBP3, FXN, FYB1, FYCO1,
G3BP1, GAB2, GAB3, GANAB, GATAD2A, GATAD2B, GCC2, GCLM, GFPT1, GIPR, GLUL, GPATCH8, GPBP1, GPBP1L1, GPCPD1, GRAMD1A, GRB2, GTF2E2, GTF2I, H2AZ2, HADHB, HDAC8, HERC1, HMBOX1, HNRNPD,
HNRNPH3, HNRNPK, HOOK3, HSPA5, HUWE1, IDE, IFT25, IGF2BP2, IGF2BP3, IKZF1, IL6ST, IMMT, INCENP, INTS9, IPO5, IRF2BP2, ITFG1, ITGB3BP, JMJD1C, KAT6A, KCTD20, KDELR1, KDM2A, KDM2B, KDM4B,
KDM5B, KHDC4, KIAA1958, KIF13A, KIF21A, KIF2C, KLHDC10, KLHL22, KLHL23, KNTC1, LBR, LDLR, LGALS1, LIMA1, LRP12, LRRC69, LUC7L, LUZP1, MACC1, MAP2K5, MAP3K14, MAP3K4, MAP3K5, MAP4, MAPKAP1,
MARCHF3, MARK3, MBD5, MBNL1, MCM10, MCPH1, MCU, MDM2, MECP2, MGAT5, MIB1, MICU1, MIDEAS, MIER1, MLEC, MOB1A, MOB3A, MOB3B, MPZL1, MRPL52, MRPS18B, MSMO1, MTHFR, MUSK, MVD,
MYO1D, MYO9B, NAA50, NACA, NALF1, NBAS, NDE1, NDUFS1, NDUFS4, NEMP1, NF1, NFATC2, NFATC3, NFIA, NFX1, NGLY1, NIBAN1, NIPBL, NMI, NMU, NOL9, NOP58, NR6A1, NRDC, NUMA1,
NUP155, NUP210, OGDH, OGFOD3, OIP5, OSBP, OSBPL3, OXCT1, PARK7, PARPBP, PCDH9, PCNP, PDE4A, PDSS2, PELI1, PGPEP1, PHACTR4, PIAS1, PICALM, PIGG, PKM, PKN2, PLCD1, PLCL1, PLD3,
PLEKHA5, PLEKHB2, PLEKHH2, PLIN3, PNN, POLA1, POLR2B, POLR3E, PPA2, PPIB, PPP1R13L, PPP1R9B, PPP2R5A, PPP2R5C, PPP6R2, PRKCA, PRKCB, PRKCSH, PROC, PRPF3, PRR16, PRRC2C, PSMA1, PSMD14, PSMD5,
PTBP3, PTK2, PTPN4, PTPN7, PXDN, QSER1, RAB10, RAB1A, RAB6A, RABEPK, RACK1, RAD54B, RAD9A, RASA2, RASSF3, RAVER1, RBBP4, RBL1, RBL2, RBM15, RBM6, RC3H1, RCSD1, RELN, RERE,
REV1, REV3L, RHBDD1, RHBDD2, RHCE, RHOA, RIC8B, RICTOR, RIPOR3, RNF111, RNF130, RNF217, RNGTT, ROCK2, RPLP0, RPS15, RPS7, RPS8, RSRC1, RTF1, RTN3, RTN4, RUFY1, S100PBP, SAFB,
SCAF8, SCARB1, SCD, SCMH1, SCN9A, SEC13, SEH1L, SEMA3A, SENP1, SENP5, SETD2, SIK2, SIPA1L3, SLA2, SLC25A1, SLC2A1, SLC2A3, SLC35E2B, SLC5A3, SLTM, SMARCAD1, SMARCC2, SMPD4, SMYD3, SNRNP70,
SON, SORT1, SP3, SPAST, SPC25, SPG11, SREBF2, SRP72, SRPK2, SRRM1, SRSF4, STAT3, STIL, SUGP2, TACC3, TAF3, TAF8, TAOK1, TASOR, TASP1, TAX1BP1, TBCD, TCF12, TCOF1, TES,
TET1, TFRC, TGFB1, TGOLN2, THOC2, THRAP3, TIAM2, TIMM44, TJP1, TKT, TLK1, TMEM165, TMEM230, TMEM50B, TMSB10, TNIK, TNPO1, TOP2A, TPM4, TRA2B, TRAK1, TRAPPC10, TRAPPC8, TRIM27, TRIP12,
TRPS1, TTC17, TTC3, TTI1, TTLL10, TTLL11, TUBA1B, TUBB, TUBGCP3, UBA2, UBE3A, UBE4A, UBN2, UBR1, UBR2, UBR4, UBR5, UPF3A, UQCRC2, USP25, USP3, USP48, VPS13D, VWA8, WARS1,
WDR33, WDR70, WHRN, WTAP, XPO5, XPO7, XRCC4, YES1, YIPF6, ZC3H3, ZC3HAV1, ZDHHC14, ZEB2, ZFYVE9, ZMYM4, ZNF124, ZNF175, ZNF207, ZNF277, ZNF280D, ZNF33A, ZNF367, ZNF638, ZNF785

Gene set: K562 TUBASTATIN A HCL 100NM 24H
